Entecavir (monohydrate)_A-427
Homo sapiens, Harmonizome dataset Tahoe Therapeutics Tahoe 100M Perturbation Atlas

Entecavir (monohydrate) perturbation in A-427 cell line (Tahoe Therapeutics)

Set type: drug perturbation
Association: gene-drug perturbation associations by differential expression of gene following drug perturbation
Measurement: gene expression by RNA-seq

Increased expression (100):
AREG HSP90AA1 SLC2A3 SMC4 ERRFI1 FXR1 CCNL1 RBM39 ANKRD12 ATP5F1B TOP2A ERO1A HSPD1 KRR1 TXNRD1 RRM2 HNRNPU EDN1 MGAT4C PCBP2 DIAPH3 EIF1 SMCHD1 SEPTIN7 TRA2B
KPNB1 XPO1 PARD3 EPHA6 MATR3 ZNF292 CRIM1 WDR43 GARS1 NDUFV2 ECT2 LUC7L3 MIS18BP1 VMP1 HSP90B1 MLLT10 PRKDC RPS20 SYT1 MKI67 ALDH1A1 RPLP0 SREK1 ROCK1 TBC1D5
PTK2 HELLS PPP2R2A SLC38A1 CBX3 NDC80 SETD5 WSB1 ANXA1 YEATS2 KIF5B TRIO ARID4B RPS12 NIPBL HNRNPA2B1 MED13L YBX3 THOC1 SYNE2 PNN RPLP1 CCDC88A BCAS3 RBM25
ANKRD28 DEK CMSS1 NAP1L1 DHX36 CDK19 HNRNPH1 MARK3 SMC3 PPIG RPL27A THOC2 MAP3K2 CUBN RPS19 TAX1BP1 NEK7 LDHB R3HDM1 IMMT CDCA2 UBE2D3 TBK1 NCOR1 CPOX

Decreased expression (100):
- SEMA3A (semaphorin 3A)
- NLGN1 (neuroligin 1)
- MMP12 (matrix metallopeptidase 12)
- UBC (ubiquitin C)
- SMURF2 (SMAD specific E3 ubiquitin protein ligase 2)
- RPS27A (ribosomal protein S27a)
- SLC38A2 (solute carrier family 38 member 2)
- ZNF804A (zinc finger protein 804A)
- RPL23 (ribosomal protein L23)
- TMSB10 (thymosin beta 10)
- AHNAK (AHNAK nucleoprotein)
- EEF2 (eukaryotic translation elongation factor 2)
- ENO1 (enolase 1)
- DST (dystonin)
- CELF2 (CUGBP Elav-like family member 2)
- ANKS1B (ankyrin repeat and sterile alpha motif domain containing 1B)
- CMIP (c-Maf inducing protein)
- SCD (stearoyl-CoA desaturase)
- HMGA2 (high mobility group AT-hook 2)
- ZSWIM6 (zinc finger SWIM-type containing 6)
- MYPN (myopalladin)
- SLC7A11 (solute carrier family 7 member 11)
- MSRB3 (methionine sulfoxide reductase B3)
- GNB1 (G protein subunit beta 1)
- SETX (senataxin)
- LRRTM4 (leucine rich repeat transmembrane neuronal 4)
- MYL12B (myosin light chain 12B)
- DTNA (dystrobrevin alpha)
- NABP1 (nucleic acid binding protein 1)
- ACTG1 (actin gamma 1)
- LARP1 (La ribonucleoprotein 1, translational regulator)
- EHBP1 (EH domain binding protein 1)
- VCL (vinculin)
- ANKUB1 (ankyrin repeat and ubiquitin domain containing 1)
- ADIPOR2 (adiponectin receptor 2)
- CALR (calreticulin)
- RNF213 (ring finger protein 213)
- EGR1 (early growth response 1)
- ARPC2 (actin related protein 2/3 complex subunit 2)
- PDE4D (phosphodiesterase 4D)
- PDIA4 (protein disulfide isomerase family A member 4)
- TFPI (tissue factor pathway inhibitor)
- TGM2 (transglutaminase 2)
- PHF14 (PHD finger protein 14)
- INTS6 (integrator complex subunit 6)
- RCOR1 (REST corepressor 1)
- NRXN3 (neurexin 3)
- THRAP3 (thyroid hormone receptor associated protein 3)
- DOCK1 (dedicator of cytokinesis 1)
- DLC1 (DLC1 Rho GTPase activating protein)
- AKAP12 (A-kinase anchoring protein 12)
- DGUOK (deoxyguanosine kinase)
- RPL26 (ribosomal protein L26)
- KSR2 (kinase suppressor of ras 2)
- CSGALNACT1 (chondroitin sulfate N-acetylgalactosaminyltransferase 1)
- SPTAN1 (spectrin alpha, non-erythrocytic 1)
- AEBP2 (AE binding protein 2)
- RPL11 (ribosomal protein L11)
- DNAH14 (dynein axonemal heavy chain 14)
- KIAA0232 (KIAA0232)
- MAML3 (mastermind like transcriptional coactivator 3)
- RPS3 (ribosomal protein S3)
- NRDC (nardilysin convertase)
- DENND5B (DENN domain containing 5B)
- PHLDA1 (pleckstrin homology like domain family A member 1)
- CUL4A (cullin 4A)
- GJA1 (gap junction protein alpha 1)
- CAMK2D (calcium/calmodulin dependent protein kinase II delta)
- CLDN1 (claudin 1)
- RSU1 (Ras suppressor protein 1)
- ACTN4 (actinin alpha 4)
- MTAP (methylthioadenosine phosphorylase)
- EDARADD (EDAR associated via death domain)
- BCHE (butyrylcholinesterase)
- RNF128 (ring finger protein 128)
- RIMKLB (ribosomal modification protein rimK like family member B)
- AP3S1 (adaptor related protein complex 3 subunit sigma 1)
- CDK12 (cyclin dependent kinase 12)
- DCBLD2 (discoidin, CUB and LCCL domain containing 2)
- IP6K1 (inositol hexakisphosphate kinase 1)
- MCL1 (MCL1 apoptosis regulator, BCL2 family member)
- BLTP2 (bridge-like lipid transfer protein family member 2)
- AATF (apoptosis antagonizing transcription factor)
- INTS4 (integrator complex subunit 4)
- FAT1 (FAT atypical cadherin 1)
- ANKRD17 (ankyrin repeat domain 17)
- MAN2A1 (mannosidase alpha class 2A member 1)
- CHD4 (chromodomain helicase DNA binding protein 4)
- LATS2 (large tumor suppressor kinase 2)
- MYH9 (myosin heavy chain 9)
- TRAPPC9 (trafficking protein particle complex subunit 9)
- CFAP70 (cilia and flagella associated protein 70)
- KMT2D (lysine methyltransferase 2D)
- LPP (LIM domain containing preferred translocation partner in lipoma)
- PMM2 (phosphomannomutase 2)
- NCEH1 (neutral cholesterol ester hydrolase 1)
- SRGAP1 (SLIT-ROBO Rho GTPase activating protein 1)
- ETV6 (ETS variant transcription factor 6)
- TNRC18 (trinucleotide repeat containing 18)
- CSMD3 (CUB and Sushi multiple domains 3)
